Organism: Mus musculus
Source: Enrichr library Gene Perturbations from GEO
Set type: genes differentially expressed after knockdown, knockout, mutation or overexpression of the named gene
Resource: http://www.ncbi.nlm.nih.gov/geo/

Up-regulated or higher (150):
Treml2, Tubg2, Timm17b, Snord73b, Gins2, Lrr1, H1f10, Hsph1, H2-Q8, Zfp119a, Cenpm, Phxr2, Smim20, Fancg, Fbxl20, Cdkn1a, Gvin4, Zfp935, Gvin-ps5, Mcm10, Itgb3bp, Mmp13, E2f1, Ngp, S100a8,
Ints7, Fam221a, Dtl, Ifi44, Fcrl5, Phlda3, Mef2a, Chek1, Zfp975, Tonsl, Ceacam2, Zfp1008, Slc25a40, Zfp367, Snord68, Ms4a4c, Oas1e, Gm4841, Glipr2, Psrc1, Mrpl18, Dcpp2, Ocel1, Rfc4, Klk1b7-ps,
Nmrk1, Chil3, Swap70, Il9r, Myl4, Gdpd3, H2-T10, Il12a, Mcm8, H2-Q5, Tyw5, Klf6, Cpm, Rps19-ps3, Gm6020, H2-L, Akip1, Igkv4-91, Creld2, Mbd4, Or52e2, Kcnk5, Jhy, Sbk1, Oasl2,
Hirip3, Ifi44l, Rnf168, Slc66a3, Snord57, Rfc1, Snord33, Tec, Rtp4, Ackr3, Klk1b22, Rhoh, Ung, H2-Q6, S100a9, Snord58b, Anxa1, Snord34, Rasgrp3, Arhgef3, Snord35a, Igkv8-30, Zmynd19, Atl3, Snrk,
H2-K1, Paqr4, Pianp, Chi3l1, Snord49b, Gm10033, Exo1, Serpinb1a, Lcn2, Gins1, Igkv8-19, Dkkl1, Ipp, Rfc3, Ltf, Mlkl, Cdt1, Tmem108, Pidd1, Snord87, Snn, Cdc45, Tsen15, Mastl, Rad51,
Zranb3, Rnf122, Eif2ak3, Dscc1, Klk1b21, Stmn1, Pole4, B3gnt5, Tap1, Fam110a, Stk38l, Gvin-ps3, Cep78, Cables2, Siva1, Lynx1, Nmt2, Wee1, Pop4, Tbl2, Cgas, Zfp688, Usp37, Impdh2, Med31

Down-regulated or lower (450):
Sh2d1b1 Or13a25 Csta2 Slc11a1 Vcam1 Gpr141 Itgax H1f2 Auh 4930519F16Rik Gtf2e2 Xcr1 Cbr2 Mir144 Sowaha Klrc3 Plpp3 Itgad Aqp9 D17H6S56E-5 Tmem183a Timp2 Lgals3bp Myo10 Ccr3
Gabra4 Kcna2 Slc45a3 Cyp2c65 Cdkl1 Large1 Mir505 Slpi Gm14430 C2cd5 Tcn2 Ly96 Snora28 Ninj1 Cpq Lilra6 Kpna1 Scarna13 Or6k8 Clec4n Afmid Runx1t1 Shld1 Ifi27 Cacna1g
Specc1 Septin1 Clec4a3 Slc40a1 Il6st Col14a1 Psme4 Lrp1 Adgrl3 H2ax Tinagl1 Ifit1 Serpinb6a Or6c3b Lgals1 St6galnac3 Myadm Plxnb2 Gatm Cit Pla2g2d Ear1 6430548M08Rik B930036N10Rik Ctsf
Aplf Dock7 Gm14305 Or51q1 Galnt3 Fbxw2 Rmnd5a Dcaf10 Acss2 Mpeg1 Ear12 Tspan4 Tbx6 Cmbl Tspan8 Gapvd1 Pln Def8 Cd244a Trf Cyp4a31 Pnpo Mir687 Dop1b Wdfy3
Abcc3 Or5b119 Lipa Vopp1 Or5p58 Kat2b Lap3 Myo1d Dnaja4 Cd4 Dcaf6 Cd5l Gda Fbxo9 Nr1h3 Bend6 Pink1 Atosb Cdc42ep2 St7 Aif1 BC005537 Tet3 Pcyox1 Pkd1l1
Or10j7 Sh3yl1 H2bc4 Hmgn5 Or7g21 Gm5150 Mmp12 Lilra5 Ddhd1 Tmem86a Fyb1 Itgb2 Stk39 Tbc1d2b Tgm1 Ccdc92b Sbf2 Rxra Aph1b Fam185a Lpl Adgre4 Lst1 Foxo4 Or10a3
Gpr141b Pilra Klri1 Slc15a2 Tcf7l2 Fcgrt BC018473 Ube2f Tstd2 Pak1 Tnfrsf21 Gtf2ird1 Siglec1 Clec4a1 Mafb Mylk3 Il18 Csf1r Itga9 Itgb5 Hbq1b Adgre1 Npc2 Epb41l3 H2-Eb1
Cd163 Clec12a Rgl1 Lipo1 Igsf6 Cdk14 Atp1b2 Lpcat2 Ube2e3 Hfe Kitl Ndfip1 Fcna Fnip2 Pygl Dnajb3 St6galnac2 Mageb16-ps1 Il1b Idh1 Gp2 Dapk2 Akr1b7 Pilrb2 Synj1
Hace1 Il13ra1 Ctnnd2 Pnma8b Pparg Frmd4b AI607873 Hacd4 Klrd1 Adk Sema6d Il1rl2 Kcnj16 Sdc3 Ffar2 Gpd1 Ube2m Cdca3 Tmem26 Clec4a2 Chp1 Mylpf Cadm1 Pnp Il1r1
Fcgr3 Slc7a7 Gch1 Sort1 Lmbr1 Igkv1-135 Enpp3 Tmem106a Cecr2 Vmn1r48 Plxna1 Irf7 Reln Cd36 Apoe Ear2 C1qb Cd33 Rgs1 Aph1c Dock4 Marcks Mela Ifi211 Gpr65
Id2 Plxdc1 Abcb4 Adam23 Cd300ld5 Tmem176b Cpeb3 Cmpk2 Wdr83os LHFP Snx15 Hs3st2 H2bc8 Mrc1 Or2d3 Cd68 Pilrb1 Aldh1a7 Lair1 Sec23a Hcar2 Ptgis Kcnj14 Ppp2r5b Igkv5-43
Mpzl1 App Asb2 Azin1 Itm2c Tmt1a3 Smg6 Tlr13 Slc8b1 Igkv6-15 H1f3 Kcnj10 Ptgs1 Tmem65 Ankrd9 Xk Fam234a Abcg3 Cxcl9 Agmo Gpc4 Cd72 Slc9a9 Adhfe1 Tiaf2
Jup Tpcn1 Cyp4f16 Gpr137b Maf P2ry12 Gm14434 Mir451a Igf1 Kdm7a BC005685 Slc12a2 Cenpv Rnd3 C1qc Gsap Abi3 Cyp4f37 Asah1 C6 Dhrs1 Aldh3b2 Marchf8 Myh10 Gdpd1
Adap2 Klrc1 Gpr132 Gcnt1 Niban1 Pla2g7 Ccdc71l Clec4a4 Ifi205 LOC637260 Micu1 Enpp2 Gm3579 Aldh3b3 Treml6 Ccdc122 Gsto1 Cd302 Hbb-bh2 Trem1 A630010A05Rik Mir223 Gpm6b Stpg4 Or7g29
Pira2 Ckb Vars1 Or9a4 Ifitm6 Il5ra Tmem141 C1qa Erlec1 Ighv1-53 Ypel5 Or5t15 Jchain Vmn2r14 P2ry13 Tcp11l2 Siglece Pcolce2 Gfra2 Trpm2 Lgmn Ap3m1 Cdk8 4921509C19Rik Fcer1g
Hpgds Pkhd1l1 Paqr9 Npl Tspo2 Aldh3b1 Klra3 Ifi209 Mir717 Slc7a8 Pnp2 G3bp2 Cd300e LOC100038947 Vmn1r178 Tgfbi Mertk Supt3 Or9m1b Hmox1 Sirpa Rbm4 Slco2b1 Gm7334 Wwp2
H2ac6 Serpinb2 Ugt8a Il1a H2ac8 Slc9a8 Tlr8 C1qtnf12 H2-M2 Grk3 Pla2g15 Plcl2 Spic H3c15 Tenm4 Cd300a Slc35d1 Axl Yipf4 Cfp Cfap68 Map2k3 Bkgd Ptprm Herc1
Fmnl2 Or5m11 Pcx Hpgd Treml4 Rnf14 Cd59a Fpr1 Or10d4b Hspbap1 Bmpr2 Tbxas1 Rnf144b Mtcp1 AA388235 Ppt2 Akap7 Igkv6-20 Ear10 Zfp931 Lcp2 Tyrobp Dnase1l3 Mir499 Adgrg1

Gene list: Rb1 KO mouse GSE52157 sample 2829
Study: GSE52157
